GSE176008 8 V 3 AZACITIDINE HUMAN
Homo sapiens, Enrichr library RummaGEO DrugPerturbations 2025

Study: GSE176008
Set type: genes differentially expressed after treatment with a drug or compound
Resource: https://rummageo.com/

Up-regulated or higher (1211):
TM9SF3, ITLN1, PIP5K1B, PRKCSH, CRISP3, CD80, LIX1L, ANKRD12, LRP10, PLPPR3, UHMK1, WASHC1, SH3TC2, SPI1, ANP32B, RAP1GAP, TENT2, E2F8, BMP2K, PPP3CB, P2RX7, NUMA1, C4orf33, RPL36AL, N4BP2L1,
FLCN, EZH2, ATG9A, AQP3, GEN1, UROD, ATP2B4, TBC1D12, FAM20B, WHAMM, WIPI1, OSBP2, ZCCHC8, COMMD3, SLC25A16, PLAGL2, LZIC, TGFBR1, EMILIN2, KIF18B, AP5B1, RNF145, MBD6, CCR2, CDKN2C,
CYSTM1, SLC29A1, MPC2, SERTAD1, PIGU, GDPD5, LRRC8C, MBNL2, SIRAL2, PDIK1L, MARCHF2, EGFL7, ARMC8, GTF2IRD2B, VCF1, EPB41, TP53INP1, RGS10, CA2, TRIM52, FBXO7, GSR, AKR1C1, AK1, RAB22A,
EIF2AK1, RTF2, CARD6, HERC3, RAB3IL1, H2AC11, CHD9, NPIPA8, ZBTB22, NPRL3, TADA2B, PCGF5, USP21, ADD2, TEX2, GNE, MICALL2, RHD, TM2D1, SFSWAP, LBR, ARL9, MTURN, ACHE, POLR2J3,
SLC11A1, MIMS2, STK17A, TNS1, UGGT1, CRB1, PRDM11, CD58, YOD1, NR3C1, GIGYF2, ACSS1, B3GALT2, CASP10, HMGCL, C9orf40, KCNN4, HPD, FRRS1L, SYNJ1, ADORA2B, SRI, CAPZA2, SLC26A4, CCDC28A,
ZBTB20, MAP3K2, H2AZ2, IL40, FUCA1, MEGF9, CCRL2, PRDX2, FAM89B, VRK3, TAF3, PDCD4, LMO2, OPTN, SPTB, CYBRD1, PI16, MGST3, ANKHD1, ZBTB7A, RNASEH2A, CCNF, BROX, LGALS3, TMEM245,
FAM114A2, TOR2A, ATF6, DPEP2, KDM3A, BTG2, SBDS, IFI30, LIN54, WASHC2C, TOM1L2, STX12, KIFC1, TSC22D4, UBE2J2, GRK6, SSBP2, PIP4P1, DCAF5, CYP4F3, RMDN3, ASB8, FTCD, TUBB, RSAD2,
BTRC, ODF2, FAXDC2, RPS6KB2, ADCY10, PPM1D, FCHO2, CNRIP1, HP1BP3, GET4, ARFGAP2, RNF187, NFATC3, CEP57L1, FAM204A, KAT6A, FGFR1OP2, LGALS8, LTAP1, ACD, DENND2D, B2M, HBD, CORO1C, KIAA1586,
LNPK, SNX9, DCAF11, TUBB4B, PPIP5K2, RHOG, WBP4, MICU2, SYNRG, CTSB, KMT5A, FN3K, FNIP2, PLEKHF2, UBXN1, PURA, ATP6V1C1, PCLAF, KAT2B, NDST2, RHOT1, GOLGA6L9, TRIP4, GLE1, CRADD,
RNPC3, GZF1, BBC3, TFDP1, NPL, HADHA, SUSD6, MMP24OS, ASXL1, AGPAT3, CEP350, STK10, MEIS2, DCAF6, INSIG1, UBXN10, NAP1L5, FBXL3, ADCY7, SAP30, TERF2IP, SMIM1, SENP5, PICALM, PHF20L1,
ATF4, FCGR2C, ADD1, KREMEN1, MT2A, PRPF18, ABCB6, ST3GAL3, NCOA7, ETFDH, MAMLD1, ABCB10, DYRK3, CCDC82, LYST, CHST11, LAMTOR3, ZNF276, ATAD2, LIN37, PGPEP1, CARD8, TP53INP2, C5AR2, BCL2L11,
RAD23A, ABCA7, NUDT19, GNG5, GLB1, MFHAS1, B4GALT1, IL10RA, ATP6V0D1, C12orf60, MDM4, GCLM, UGT2B28, TREML4, ZFPM1, LMBRD2, PPME1, YARS1, AK9, DPP8, PCF11, SHCBP1, PMM1, ZNF800, WASF2,
PRELID2, ZNF584, ATP6AP1, GUCD1, XRRA1, DDI2, DNAJC5, RACGAP1, ARHGAP33, ARF6, MCOLN1, FPGT-TNNI3K, MFN2, RBM15, AMFR, SLC43A3, MANSC1, PCGF3, TMEM131, SERINC3, ADIPOR1, GTF2B, MZF1, MLANA, VWA5A,
FKBP15, NPIPA9, PI4KB, CDCA3, ERI1, THBD, VPS41, LYRM7, LRRC57, PIEZO1, AP4E1, AKAP4, LONRF2, TIMP3, TPGS2, IMPG2, TRANK1, ZNF410, NAPSA, CLN5, RXRA, MBOAT2, YIPF4, NCOA6, TOM1,
SMCR8, NUDT4, YY1AP1, IRF2, DHRS1, KCTD20, SUN2, MXD1, APOBEC3A_B, MYL4, YAF2, SAR1B, INCENP, TMEM63B, NCOA1, CDV3, DDA1, ZNF654, STX17, SMIM29, PRR5, CD36, HDGF, RHAG, TAF8,
FTH1, IARS1, SRXN1, HCFC2, CYB5R4, SPRTN, REL, HSF1, CD164, WWP2, HAGH, RASSF1, RBM48, CHD1, PRKAA1, PRC1, LANCL3, RNF123, DDHD1, SAMD9L, DRAM1, EXOSC6, VEGFA, SIGLEC6, ST3GAL2,
RPS6KB1, OR52A5, FAH, TMPRSS4, GGNBP2, PEAK1, SREBF1, LUC7L2, HMGB2, HAX1, H2AJ, ANKRD33, AP1M1, IKZF5, ANXA2R, CHUK, SMAP2, ACKR1, RNF115, TBC1D10B, KCNH2, BAZ1A, DUSP28, CERKL, MZT2B,
CYTH1, HNRNPUL2, AMHR2, PBK, SRSF4, MINPP1, RNF103, POC1B-GALNT4, CRLF3, HERPUD1, FOXN2, REV3L, PABIR3, TP53BP2, FAM78A, HTRA2, SYNE3, PPARA, PRICKLE1, KDM5A, UNC13D, CLK3, E2F4, H1-4, MAP2K3,
GAST, COX7A2L, PLEKHM1, RB1, FAM50A, TMEM86B, COPS5, DENND4A, ADIPOR2, XK, H4C15, MED8, IQSEC1, JMJD6, AUP1, NDUFAF3, ELOF1, BORCS8, CDK5RAP2, DNAJB12, CD47, WDR76, GRB10, TET2, SOX6,
NFIA, DCUN1D1, ATP6V0B, ENGASE, ARFGEF2, LRCH4, UBALD2, MAP1LC3B, TCHP, SSNA1, SELPLG, PPP2R5B, PPP1R3E, ZNF518B, HEXIM1, KCTD9, RAP1A, MTERF2, TMC8, PRKAB1, DOCK8, TACC1, JAK2, KLHL21, KRT13,
EIF1AD, SPOP, MECP2, NEK7, TLCD4, YPEL5, BRIP1, TLN1, RSRC1, LRP5, MUS81, ITGA4, SLC40A1, MITF, RHCE, PMEPA1, DPP9, RNF40, DDX39A, TAC4, CCDC167, CD82, USP32, APOBEC3C, EXOC6,
HEMGN, GPSM2, HIPK1, RNASEK, KLF1, PDCL, TENT5C, SMC4, ST6GALNAC4, PDPK1, DNAJB13, SLC48A1, TAPT1, CSNK1D, ST6GALNAC1, ATG2B, STIM1, UVRAG, UFD1, OR10Z1, RELN, FBXO32, PSTPIP2, CWC25, C21orf58,
RNF138, PROSER3, CSAD, CUL4A, TMEM50B, TYMS, KLF3, RALGDS, EIF1, SP100, RAB21, GABPB2, TMEM14C, SERTAD2, GTF2H1, TBC1D22A, C9orf78, ARFGAP3, RELT, MICAL2, MED10, ENTPD5, ULBP1, RAB7A, JTB,
ANKLE2, TNFRSF14, TFRC, IL1RN, OS9, ARL2BP, OTUD1, CLTC, TUBGCP3, NT5M, PIK3R1, CCP110, AP2A1, SNAP29, RBL1, SVBP, RNASEH1, CNKSR3, FOXJ2, GLYAT, SLAIN2, GDF15, ATP6V0E1, FYRD1, ERP44,
SPACDR, APOBEC3B, ANKRD9, CBX6, CA8, NFATC2IP, RFESD, WASHC2A, ANKRD13A, TSTD1, EGFL8, SYCP3, RBX1, RHBDD1, MON2, C2CD2L, ZDHHC2, EHBP1L1, TSC22D2, ABHD2, FIZ1, SPMAP2L, SLC7A1, CORO7-PAM16, MACO1,
FECH, WDR31, RGS3, PEDS1, SENP7, MAN2A2, PSMD9, SPDYE2, DNAJC6, PYROXD1, CDK11B, ELF3, IKBKG, ZNF526, KCNE3, DDIT4, GFUS, MAFG, PPP1R15A, ERC2, ASF1A, PGBD4, TMT1A, NFATC2, NSMCE2,
SEPSECS, PIGQ, NAPEPLD, UCP2, MICU1, TSLIG2, ELL2, GABARAP, OXSM, BAG1, MORC3, HECTD3, KEL, VPS53, RGCC, VIRMA, CDKN2D, ARRDC4, TESC, NFE2, GMEB2, H1-2, NSD2, WDTC1, DNAJC1,
IL15RA, H1-0, ASNS, GATA1, LINS1, ANK1, MACIR, LRP12, PTP4A2, STEAP3, SUMO2, FHIP1B, GTSE1, SDCBP, RELA, CD68, LTBP1, NIPSNAP3A, USP6NL, PCIF1, ILKAP, VTI1A, GPT, MAPK1IP1L, CFAP58,
KLF13, ITM2C, ATP6V0C, SAMD9, FUT1, ERBIN, ITPRIP, GMPR, BORCS5, ALG14, REXO2, EMC3, ATP6V0A1, CENPT, ARFRP1, ARL8B, DPY19L2, UBE2F, CPA4, UROS, RNASEL, GNB2, KATNAL1, TEX261, GCNT7,
TYK2, TRIM66, H2AX, NIBAN1, SPC24, SACK1A, HPS1, LCOR, VMA12, GYPE, CISH, CYB561A3, NCAPD2, PPT2, PCGF1, PAQR9, ERI2, BPGM, SNX3, TM2D3, CITED2, NPIPA2, HPS4, PLSCR4, ATP11B,
STRADB, TNFAIP8, STK16, RSBN1L, RBM18, FBH1, TBC1D20, LYN, USP15, OAT, SUZ12, CREG1, CDC27, DNAJC9, FAT2, DAZAP2, RMDN2, UBR1, PHF10, E2F2, ZSCAN22, TK1, DMTN, RAD9A, MOB3A,
BLOC1S1, TSPO2, MKNK1, H3C7, BOD1L1, TUBGCP6, SLC25A28, CBLL1, TSPAN14, ZNF524, ZFP91, CCNDBP1, IFNAR1, PABIR1, SLC25A37, APEX2, TMEM80, BIRC3, ST3GAL1, CRTC3, ATG4D, CMAS, ZNF451, SLC22A4, TXNL1,
CLCN7, JRK, TFR2, ODAD4, ATP7B, GNPTG, SZT2, RHOBTB3, RCCD1, MIA3, GLCE, ITCH, TMOD1, FNIP1, TALDO1, SCLT1, GOLGA8N, SLC43A1, MIDEAS, EPB42, GUSB, MXI1, NCAPD3, LYSMD2, TRIM15,
GAS2L1, PHF7, EGLN1, CEP20, SLC38A1, KLF6, SMIM5, MED31, DCAF10, AHSP, LRRC25, CMPK1, ACTR10, CHPT1, MIGA2, GBE1, TRAK2, H2BC12, KATNA1, SKAP2, PLEK2, SNX22, CNTROB, VPS11, FLACC1,
CDKN1B, CPEB4, BHLHE40, XRN1, BCL2L2, TMEM167B, PDZK1IP1, NRL, MPST, MBNL1, JOSD1, SEC14L2, RCOR3, ATOSB, C11orf21, ANKH, SLC66A2, MACROH2A1, KIAA1328, NBAS, CFLAR, TAS1R3, COG5, BTK, TRPV5,
PIGH, COMMD3-BMI1, ZHX1, PPY, SPATA9, CRPPA, CPOX, ERFE, CGGBP1, TRPM7, FAM117A, GHITM, MAP2K2, MINDY4, ATF5, DNAJB2, MARCHF3, TOP1, SETD1B, SPHK1, SH3GLB2, HMBS, HNRNPA2B1, HBQ1, PPP4R3B,
PPP1R9B, ACO2, IGHMBP2, SLC38A6, TAOK3, FRRS1, CREBRF, PHF2, MBD1, NADSYN1, TMEM175, KDM7A, C1D, RNASEH2C, ASAH1, PHOSPHO1, MKI67, ZNF266, ENOSF1, METTL25B, NFIX, ALAD, LEPROT, BLTP3A, MORC1,
SLC25A42, GRAP2, CALCOCO2, ERMAP, ZDHHC14, PSMF1, TAL1, PGRMC2, FERMT3, LXN, LYL1, RING1, ART4, LONP1, CMKLR1, PPOX, AP5Z1, SAMSN1, MYLIP, RETREG2, SLC25A39, MOB1B, UPK3BL1, TINF2, ATF6B,
RER1, SERINC1, SEC22C, RNPEPL1, RIPOR3, CDC42BPA, GPR15, RNF6, TFIP11, CMPK2, PRR14, CLCN6, DCLRE1B, ZNF148, HELQ, VSIG2, RASGRP3, SLC17A2, MXD3, ICAM4, COBLL1, ZC3H6, ZNF592, ZZEF1, SLC11A2,
ACAD9, SYF2, NHLRC4, PPP3CC, TUBAL3, EDEM1, CYB5R1, FAM53B, TRMO, NFX1, HES6, CPEB2, NLRP2B, APOL1, OSTM1, UBR3, AK7, UBE3B, RNF144A, PPIP5K1, EPOR, IL10RB, FASTK, MTHFR, RUFY1,
SLC36A1, CCDC69, MAN2C1, TET3, RIIAD1, KIDINS220, CMTR2, TSPAN5, RAC2, BRD10, FBXO9, PHC3, SOFU1, EXOC8, TRIM10, REXO5, ABCC5, TUBB6, NR1H2, EZH1, CIB1, CNTRL, TTLL3, DENND1A, SUPT7L,
RRAGC, ATP6V1E1, VPS28, ESPL1, UFC1, SELENBP1, HOXB7, PITHD1, PPP6R2, DOT1L, UBA7, HEBP1, MOGAT2, SDSL, CHMP4B, WDR81, BORCS7, ZNF548, ELOVL1, RGS9BP, TROAP, C16orf95, IRF9, NR2C2, POLK,
PROS1, DUSP21, SNCA, BNIP3L, NCEH1, PCYT1A, POLR3C, IKZF1, RNF14, CCM2, MAP3K20, MFSD2B, MLLT6, ZPLD1, ABCG2, UBL4A, STAT5B, NOL8, SLC6A9, ATP5F1E, SGPP1, PRELID3B, USP38, DAND5, CDK19,
PLK3, FBRS, TGM2, TANGO2, USP25, HOXB4, FCGR2B, EXOC3, CEP63, DCTN3, EMP3, CCNE2, MFSD1, DECR1, RRM2, DHRS13, CDC42, MARCHF8, DNAJA4, EPAS1, MIEN1, SLC10A1, LMF2, IER5, DCLRE1C,
BLVRB, RCL1, GAB3, SYTL4, STX2, ZEB2, GFI1B, MFAP3L, PIGC, SELENOO, BEST3, DDHD2, MFSD11, ZNF436, SHISA7, GYPB, SPTY2D1, GKN2, ATP7A, SPTA1, TTYH2, TBPL1, EPM2AIP1, RASSF3, FBXO8,
USP3, GADD45A, GP9, TMBIM1, POLH, SSX2IP, KIF20B, INPP5D, DPF3, PDE3B, CLCN3, C6orf89, GALNT5, GLUL, FAHD1, PITRM1, DPM2, GTPBP2, CENPM, AREG, EPG5, DUS4L-BCAP29, SRSF8, RNF5, PTGES2,
TMEM222, CRYGS, PCBP1, EPC1, TMEM248, OGFOD2, ZFX, TRIB3, GLRX5, SLC2A1, GYPC, UBAC1, TIPE1, PIGG, ADAM9, SIRT2, RNF139, AJM1, LMNA, TMEM9B, RRP8, GALNT10, CCND3, ANKRD18B, PPP2R3C,
KAT5, ARHGAP11B, PAGE2B, CCDC32, ALDH5A1, SRPRA, DDIT3, STX18, TMPPE, TREML2, PATL1, AREL1, ZEB1, CTSA, POLR3GL, KLHL20, TTC32, MAGI1, FAM76B, DCTN2, HTR2B, TRAF6, LONP2, VAMP2, MAN1A1,
DCAF12, ENDOD1, PLPBP, DNM2, NLRP4, RBL2, ALDH3B1, ASAP1, CTDSP1, ELMOD3, H1-10

Down-regulated or lower (1312):
AASS, ABCD4, ABHD17B, ABLIM1, ABLIM2, ABTB3, ACBD7, ACKR3, ACSS3, ACTR3B, ACVR2B, ADAM22, ADAM23, ADAMTS2, ADAMTS7, ADCY1, ADCY2, ADCYAP1R1, ADGRB2, ADGRG2, ADGRG6, ADGRL1, ADGRL2, ADGRL3, ADGRV1,
ADM, ADORA1, ADRA2B, ADRA2C, AFAP1L1, AFAP1L2, AHCYL2, AIF1L, AIG1, AJUBA, AKAP12, AKAP5, AKIRIN1, AKT3, ALDH1A3, ALDH7A1, ALKAL1, ALPG, ALPK3, AMBP, AMOTL2, ANK2, ANK3, ANKDD1A, ANKEF1,
ANKRD13B, ANKRD24, ANKRD28, ANKRD46, ANO4, ANO8, ANO9, AP1M2, APBB2, APELA, APOE, APP, AQP4, ARFGEF1, ARFGEF3, ARHGAP1, ARHGAP42, ARHGAP44, ARHGEF10, ARHGEF16, ARHGEF19, ARHGEF25, ARHGEF26, ARHGEF4, ARHGEF9,
ARMC9, ARMCX2, ART5, AS3MT, ASAP3, ASGR1, ASIC2, ASPNAT, ATCAY, ATOH1, ATP10A, ATP12A, ATP2C2, ATP6V0A4, ATP8A2, AUTS2, AXIN2, AXL, B3GALT1, B3GALT5, B3GAT1, B3GNT7, B3GNT9, B4GALNT3, B4GALNT4,
BACH2, BAG4, BAIAP2L1, BAMBI, BCAM, BCL11B, BCL2L10, BCO1, BDH2, BEND4, BEND5, BET1, BEX5, BHLHA15, BICD1, BICDL1, BICDL2, BIN1, BNC1, BOD1, BRINP1, BRSK1, BSCL2, BTBD2, BTBD8,
C12orf56, C12orf75, C13orf42, C14orf132, C17orf107, C17orf75, C1orf94, C1QL2, C1QTNF1, C2CD2, C2CD4C, C2CD4D, C3orf52, CA10, CA14, CABYR, CACNA2D2, CACNG7, CADM1, CADM4, CADPS, CADPS2, CALCR, CALD1, CALU,
CALY, CAMKK1, CAMSAP2, CARHSP1, CARMIL1, CARMIL2, CASKIN2, CAVIN1, CAVIN3, CBLN1, CC2D2A, CCDC169, CCDC172, CCDC63, CCDC74A, CCDC92B, CCKBR, CCL26, CCM2L, CCNB1IP1, CCND1, CCNG1, CCNJL, CCNYL1, CCR8,
CD200, CD276, CDC42BPB, CDC50B, CDH15, CDH19, CDH24, CDK18, CDK20, CDKL5, CDON, CELSR3, CENPVL1, CENPVL2, CENPVL3, CEP170B, CEP55, CFAP263, CFAP95, CFC1, CFH, CGN, CGNL1, CHD6, CHDH,
CHN1, CHP2, CHPF, CHRFAM7A, CHRNA5, CHST14, CHST4, CHST6, CHST8, CHST9, CIMAP3, CKMT1A, CLDN12, CLDN2, CLDN3, CLDN6, CLDN7, CLEC2L, CLPSL2, CMTM8, CNIH3, CNKSR2, CNMD, CNTN1, CNTNAP3,
COBL, COL11A1, COL14A1, COL16A1, COL22A1, COL26A1, COL4A2, COL5A2, COL5A3, COL6A1, COL6A2, COL7A1, COL9A3, CPE, CPLANE1, CPT1C, CPXM1, CRABP1, CREB3L4, CRIPTO, CRIPTO3, CRISPLD1, CRMP1, CROCC, CRTAP,
CRYGD, CSMD2, CSNK1E, CSRP2, CT55, CTNNB1, CTNNBIP1, CTNND1, CTNND2, CTSV, CTTNBP2, CUX2, CXADR, CXCL5, CYB561, CYB5R2, CYP26A1, CYP2S1, CYP39A1, CYP4F22, DAG1, DAZL, DBN1, DBNDD1, DCAF12L1,
DCAF13, DCBLD2, DCHS1, DCLK1, DDAH1, DDR1, DDX25, DDX39B, DEPTOR, DFFA, DGKK, DIPK1B, DISP3, DIXDC1, DKK2, DKK3, DLEU7, DLL1, DLL3, DMD, DMRTB1, DNAJA2, DNAJB5, DNAJC10, DNAJC18,
DNALI1, DNER, DNM1, DNMBP, DNMT3B, DNMT3L, DOCK1, DOK4, DOK5, DPEP1, DPP10, DPPA2, DPPA4, DPPA5, DPY19L3, DPYS, DPYSL3, DPYSL5, DRAXIN, DRC11, DRD3, DSEL, DSPP, DTNA, DTX1,
DUSP15, DUSP16, DUSP28, DUSP9, E2F5, ECEL1, ECRG4, EDARADD, EDIL3, EDNRA, EDNRB, EFEMP1, EFNA2, EFR3B, EFS, EGFL6, EIF2AK4, ELAVL4, ELOVL4, EMILIN3, EML1, EML4, ENAH, ENO4, ENPP1,
ENPP5, ENTREP2, EPHA1, EPHA2, EPHX2, EPHX3, EPPK1, EPS8L1, EPS8L2, ERBB2, ERBB3, ERC2, ERICH5, ERVMER34-1, ESCO1, ESRP2, ESYT3, ETNPPL, ETS1, ETV1, ETV6, EVC2, EXOC2, EXT1, EXTL2,
EXTL3, F11R, F2RL1, FA2H, FAM110C, FAM111B, FAM117B, FAM124A, FAM131B, FAM133A, FAM169A, FAM171A2, FAM174B, FAM234A, FAM43B, FAM78B, FARP1, FAT4, FBLIM1, FBLN1, FBN3, FBXL15, FBXL7, FBXO2, FBXO21,
FBXO27, FBXO41, FBXO44, FERMT1, FERMT2, FGF13, FGF4, FGFR1, FGFR2, FGFR3, FGFR4, FHIP1A, FIGN, FIGNL2, FILIP1, FKBP10, FKBP11, FLT1, FLVCR2, FN1, FNBP1L, FOXA3, FOXD3, FOXH1, FOXN3,
FRAS1, FSCN1, FST, FSTL1, FSTL5, FUT9, FUZ, FZD5, FZD7, GABBR1, GABRA3, GABRA5, GABRB3, GAL3ST3, GALNT15, GAMT, GANAB, GAP43, GARIN5A, GCNT2, GCNT4, GDAP1, GDAP1L1, GDF11, GDF3,
GFPT2, GJA1, GJD2, GJD3, GKN1, GLB1L3, GLDC, GLI1, GLI2, GLI3, GNAL, GNG12, GNG4, GOLGA8T, GOLT1A, GORAB, GPAT2, GPC1, GPC2, GPC3, GPC6, GPM6A, GPR107, GPR158, GPR37,
GPR39, GPRASP2, GPRIN2, GPX7, GPX8, GRAMD2B, GRB14, GRB7, GREB1, GRHL2, GRIA4, GRID2, GRIK3, GRIK5, GRPR, GRSF1, GSDME, GSTO2, GSTP1, GTF3C1, GTF3C2, GYG2, H2BC1, H3Y1, H4C15,
HABP4, HAPLN3, HAS3, HDAC9, HDGFL2, HELLS, HEPH, HES3, HES4, HEY2, HHIPL1, HILPDA, HIP1, HLA-DOA, HMCN1, HMGA1, HMGA2, HNF4G, HOMER1, HOOK1, HOOK2, HPCAL4, HPN, HRNR, HS3ST3A1,
HS6ST2, HSP90AB1, HSPA4, HTR1A, HTR1D, HTR2C, HTR6, HTRA1, HUNK, HYAL2, HYCC1, ICA1, ID4, IDO1, IFITM3, IFNLR1, IGDCC3, IGF2BP1, IGF2BP3, IGFBP2, IGFBP3, IGFBP6, IGFBPL1, IGLON5, IGSF9,
IL12A, IL17D, IL17RD, IL1RAPL2, IL20RA, IL27RA, IL34, INA, INAVA, INSC, INSM1, INTU, IRF2BPL, IRF6, IRS4, IRX2, ISYNA1, ITGA2, ITGA3, ITGA6, ITGAV, JADE2, JAG1, JARID2, JPH1,
JPH3, JPT1, KALRN, KANK1, KAZN, KCNA6, KCNB2, KCND2, KCNG3, KCNIP3, KCNJ11, KCNJ8, KCNMB4, KCNN2, KCNQ2, KCNQ3, KCNS3, KCTD10, KCTD14, KCTD8, KDELR1, KDF1, KDM4A, KHDC3L, KIAA1217,
KIAA1549, KIAA1671, KIF12, KIF1A, KIF5C, KIF7, KIRREL2, KLF12, KLF8, KLHDC7A, KLHL3, KLHL5, KLK13, KLK8, KLKB1, KRT18, KRT7, KRT8, KRTDAP, L1TD1, LAD1, LAMA2, LAMC1, LAMC2, LAMP5,
LAPTM4A, LARGE2, LARS2, LAYN, LCNL1, LCTL, LDAF1, LDB2, LDLRAD2, LEFTY2, LHFPL1, LIAT1, LIN28A, LLGL1, LMCD1, LMNB2, LOC102724023, LONRF1, LPAR3, LPP, LRAT, LRFN2, LRFN5, LRIG3, LRP6,
LRRC10B, LRRC3B, LRRC4B, LRRN1, LSR, LY6E, LY6H, LY6L, LYPLA2, LYRM4, LZTS3, MACC1, MAD2L2, MAGED4, MAGED4B, MAGI2, MAL2, MAMDC2, MAP2K6, MAP3K9, MAP4, MAP7, MAPK12, MARCKSL1, MARK1,
MARVELD2, MARVELD3, MATN2, MATN3, MB21D2, MDFI, MDK, MEAK7, MEDAG, MEGF10, MEI4, MEIS3, METAP2, MEX3D, MFAP2, MGST1, MID2, MINDY2, MLEC, MLF1, MLPH, MMACHC, MMP16, MOXD1, MREG,
MRGPRF, MSANTD3-TMEFF1, MSI1, MTA3, MTCL1, MTCL2, MTCL3, MXRA5, MYCBP2, MYCL, MYCN, MYH2, MYL6B, MYLK, MYO10, MYO1B, MYO1E, MYO5C, MYO6, MYOZ1, N4BP3, NAALAD2, NACAD, NACC1, NALF2,
NANOG, NAP1L1, NAP1L2, NAP1L3, NAV1, NAV2, NBEA, NCAM2, NCOA3, NECTIN2, NECTIN3, NEFL, NEIL2, NELL2, NES, NETO1, NFATC4, NHERF2, NHSL3, NIPAL1, NKAIN4, NKAPL, NKX2-4, NKX6-2, NLGN4X,
NLN, NME3, NMNAT2, NMRK2, NOMO3, NOPCHAP1, NPDC1, NPTN, NPY, NPY5R, NR2F6, NR6A1, NRARP, NREP, NRG3, NSG1, NSUN7, NT5C3B, NTN4, NTNG2, NTS, NUAK1, NUDT10, NUDT15, NXN,
NXPH2, NYNRIN, OAZ2, OCLN, OGDHL, OLFM1, OLFM2, OLFML3, OLIG3, OSBPL10, OTOG, OTX2, OVOL2, P2RX5, PABPC5, PADI3, PAH, PAIP2B, PALD1, PALM3, PALS2, PAPSS2, PAQR8, PARD6B, PARM1,
PARVA, PBX1, PCDH1, PCDH10, PCDH18, PCDHA10, PCDHA12, PCDHAC2, PCDHB12, PCDHB3, PCDHGA4, PCDHGB3, PCDHGB5, PCLO, PCNX2, PCOLCE, PCP4L1, PDCD2L, PDE10A, PDE5A, PDGFA, PDGFD, PDGFRB, PDIA3, PDIA4,
PDPN, PDZD2, PDZD4, PEA15, PER3, PERP, PEX5L, PFKP, PFN2, PGAM2, PGAM4, PGAP1, PGBD5, PGM1, PGM3, PGR, PHC1, PHF21B, PHLDB1, PHLDB2, PHLPP1, PHTF1, PIK3C2A, PIK3C2B, PIPOX,
PKM, PKP2, PKP3, PLA2G3, PLAAT1, PLAAT3, PLCB3, PLCB4, PLCD3, PLCG1, PLD2, PLEKHA5, PLEKHG4B, PLEKHG5, PLEKHH1, PLP1, PLPP1, PLPP2, PLPPR1, PLPPR3, PLPPR5, PLXDC2, PLXNB1, PMEL, PNMA6A,
PNMA8A, PNMA8B, PODXL, POLR3G, POPDC1, POPDC3, POTEF, POU2AF3, POU5F1, PPARGC1A, PPFIA2, PPFIA3, PPFIBP1, PPIC, PPL, PPM1N, PPP2R1A, PPP2R3A, PRDM14, PRDX1, PRDX5, PREX2, PRICKLE2, PRKAA2, PRKCG,
PRKCI, PRKD3, PROCA1, PRR15, PRRC2C, PRRX2, PRSS21, PRSS35, PRSS48, PRSS8, PRTFDC1, PTCHD1, PTGIS, PTGR2, PTK7, PTPN14, PTPN5, PTPN9, PTPRD, PTPRG, PTPRK, PTPRS, PTPRT, PTPRZ1, PXDN,
PYGB, QPRT, QSER1, QSOX1, RAB19, RAB34, RAB3B, RABEP2, RALGPS1, RAMP2, RAMP3, RAP1GAP2, RAPH1, RARRES2, RASGRF2, RASL10B, RASL12, RASSF10, RASSF8, RBBP9, RBMS2, RBPJ, RCAN3, RCOR2, RECK,
REEP2, RET, RFX8, RGL2, RGL3, RGMA, RGS7BP, RHBDL3, RHOD, RHPN1, RHPN2, RIMKLA, RIMS2, RIMS4, RIPK4, RLN1, RND1, RND2, RNF125, RNF128, RNF150, RNF157, RNF168, RNF7, ROBO3,
RORA, RPAP1, RPS6KA6, RTKN, RTKN2, RTN4R, RTP1, RWDD2A, S100A9, S1PR2, S1PR3, SACK1B, SACK1G, SACK1H, SAE1, SALL1, SALL2, SAMD4A, SAMD8, SBF2, SBK1, SBK3, SCAI, SCAMP5, SCG3,
SCG5, SCGB3A2, SCN5A, SCN8A, SCNN1A, SCT, SEC24D, SELENOV, SELENOW, SEMA3A, SEMA3F, SEMA6A, SEMA6B, SEPHS1, SEPTIN3, SERINC2, SERINC5, SERPINA5, SERPINB9, SERPINH1, SERTAD4, SET, SEZ6L2, SFRP1, SGCB,
SGCE, SH2B2, SH3D19, SH3GL2, SH3RF1, SHANK2, SHISA6, SHISAL2B, SHROOM3, SHTN1, SINHCAF, SIX4, SKIDA1, SKIL, SLC16A10, SLC16A2, SLC16A8, SLC19A3, SLC1A1, SLC1A6, SLC22A17, SLC22A3, SLC25A29, SLC27A6, SLC2A3,
SLC30A3, SLC35E4, SLC35F2, SLC37A3, SLC38A1, SLC38A4, SLC39A1, SLC39A10, SLC39A14, SLC44A1, SLC45A1, SLC4A11, SLC4A3, SLC51B, SLC75A1, SLC7A2, SLC7A3, SLC8A2, SLC9A7, SLCO2A1, SLITRK3, SLITRK6, SLTM, SMARCA1, SMARCD1,
SMIM14, SMTNL2, SNAP91, SNRPN, SNTG2, SNX33, SNX7, SOWAHB, SOX11, SOX13, SOX2, SOX3, SOX4, SOX8, SPAG7, SPARC, SPATA12, SPATA31C2, SPATA6, SPATS2L, SPIB, SPIN3, SPINDOC, SPIRE2, SPRED1,
SPRING1, SPTAN1, SPTSSB, SRGAP2, SSTR1, SSTR5, ST8SIA2, STAMBPL1, STEAP1, STEAP1B, STK38L, STMN3, STOX2, SULF1, SUSD5, SV2A, SWI5, SYN3, SYNDIG1, SYNGR3, SYNJ2BP, SYT14, SYT16, SYT2, SYT3,
SYT4, SYT6, SYT9, SYTL5, TAC1, TACR3, TAFA4, TAGLN, TAGLN3, TBC1D8, TC2N, TCF7L2, TCL1A, TCL1B, TCTN1, TDRD1, TDRD5, TDRP, TEAD2, TEAD3, TEAD4, TEK, TENM3, TENT5B, TERF1,
TET1, TEX15, TFAP2C, TFCP2L1, TGFBR3, TGIF2, THBS4, THEM5, THSD7B, THY1, TIA1, TIAM1, TIGAR, TINAGL1, TJP1, TLCD5, TLE6, TMED2, TMEM108, TMEM125, TMEM132A, TMEM132B, TMEM132D, TMEM167A, TMEM179,
TMEM200A, TMEM200C, TMEM215, TMEM243, TMEM25, TMEM47, TMEM61, TMEM74, TMPRSS11E, TMPRSS4, TMTC1, TMTC3, TNFRSF12A, TNFRSF25, TNFSF11, TNK1, TNNC2, TOB2, TOP2B, TPBG, TPD52, TPM3, TPM4, TPSG1, TPST1,
TRABD2A, TRABD2B, TRAF4, TRAF5, TRAM1L1, TRIM2, TRIM36, TRIM45, TRIM54, TRIM6-TRIM34, TRIM71, TRIML2, TRNP1, TRO, TRPA1, TRPV4, TSPAN12, TSPAN4, TSPAN6, TSPAN9, TSPEAR, TTC23, TTC39C, TTLL1, TTLL6,
TTYH1, TUBA1A, TUBB2B, TUBB3, TUBB8B, TUNAR, TWIST2, TXNDC17, TYRO3, UBE2G1, UBE2QL1, UBE2W, UCMA, UCP1, UGP2, UGT3A2, ULBP3, UNC13C, UNC79, USH1C, USO1, USP13, USP28, USP54, UST,
VASH2, VAT1L, VEGFC, VGF, VGLL4, VRTN, VSTM2B, WDCP, WDFY3, WDR45B, WFDC2, WFS1, WNT8A, WSCD1, WWC1, WWC2, WWTR1, XKRX, XYLT2, YAP1, YPEL1, ZBTB46, ZBTB8A, ZCCHC12, ZDHHC1,
ZDHHC22, ZDHHC23, ZFP14, ZFP42, ZFP57, ZFP64, ZFR2, ZIC3, ZMAT4, ZNF101, ZNF114, ZNF134, ZNF135, ZNF160, ZNF219, ZNF280B, ZNF281, ZNF322, ZNF365, ZNF398, ZNF483, ZNF488, ZNF532, ZNF616, ZNF691,
ZNF708, ZNF721, ZNF738, ZNF836, ZNF853, ZNF860, ZNF93, ZP2, ZSCAN1, ZSCAN10, ZSWIM4, ZYG11A
